# Alfacalcidol-0.043 mg/kg in CMC-Rat-Liver-1d

Organism: Rattus norvegicus
Source: Enrichr library DrugMatrix
Set type: genes differentially expressed in rat or human cells and tissues after a compound
Resource: https://ntp.niehs.nih.gov/drugmatrix/

Up-regulated or higher (275):
A2m, Aadat, Abca8a, Abcb11, Abcc2, Abhd2, Acaa1b, Acox1, Acsl4, Adi1, Ahcy, Ak3, Akap4, Alad, Aldh6a1, Ammecr1l, Ang, Ankrd46, Anpep, Aox1, Ap2m1, Apcs, Apoa2, Apoa5, Arf4,
Arl8b, Asgr1, Asgr2, Atp2b1, Atp5f1a, Avpr1a, Azgp1, Bckdhb, Bri3, C13h1orf115, C3, C4bpa, C4bpb, C9, Ca3, Calm2, Ccnl1, Cd74, Cdc42, Cdh1, Cdh17, Cdo1, Cdv3l1, Cebpa, Ces1c,
Cfap20, Cfi, Cldn3, Clta, Cltc, Clu, Cnppd1, Copa, Cox5a, Cp, Cpt1a, Cr1l, Csad, Ctsc, Ctsl, Cxcl1, Cxcl10, Cxcl9, Cyp1a2, Cyp2a2, Cyp2c11, Cyp2e1, Cyp3a18, Cyp4f6, Dhtkd1,
Dpp4, Dpyd, Dpys, Dsp, Ece1, Echs1, Egfr, Eif5, Emc3, Enpep, Enpp2, Ephx1, F10, F5, Fabp7, Fam91a1, Fbp1, Fbxo9, Fgb, Fgfr2, Fh, Fkbp1a, Fmo1, Fmo3, Fndc3b,
Fzd5, G3bp2, Gars1, Gc, Gdf15, Gjb1, Gk, Golga7, Gpat4, Gpbp1, Gpnmb, Gpr21, Gsta2, Gstm1, Gstt3, Hacl1, Hao2, Havcr1, Herpud1, Hibadh, Hmga2, Hp, Hprt1, Hsd17b2, Hsd17b6,
HSD3B, Ibsp, Icam1, Il6r, Irf2bpl, Irf7, Isca2, Itih3, Itih4, Ivns1abp, Jade1, Kat2b, Klf9, Klkb1, Kmo, Kynu, Lamp1, Lamp2, Lcat, Lipc, LOC100910973, LOC120102456, Lrpprc, Lypla2, Lyplal1,
Man1a1, Maob, Map2k5, Mgat4b, Mpc1, Mtarc2, Mtpn, Myo1b, Nedd4, Cbfb, Nherf1, Nipsnap3a, Nlrp6, Nnt, Nr1d2, Nr3c1, Nrbp2, Nupr1, Oas1k, Orm1, Otc, Papss2, Pcbp1, Pck1, Pdia3,
Pex13, Pgam1, Pgrmc1, Pigr, Pitpnb, Plg, Plpp3, Pnpla2, Pon1, Pon2, Ppp1cb, Ppp2r5e, Prdx1, Prkd3, Proc, Psme2, Ptpn11, Pts, Pxmp4, Pyroxd2, Rab11a, Rab29, Rack1, Rapgef4, Rbbp7,
Rbm39, Rcl1, Rdh16, Retreg1, RGD1309362, RGD1564906, RGD1565889, Rheb, Rida, Rpl10, Rpl23, Rpl39, Rpl6, Rps11, Rps8, Rpsa, RT1-Da, Scarb1, Scp2, Sdcbp, Sds, Secisbp2l, Selenoi, Serpina10, Serpina3c,
Serpina3n, Serpind1, Serping1, Sft2d2, Slc10a1, Slc27a2, Slc2a2, Slc37a4, Slc38a3, Slc39a8, Slco2b1, Smad5, Smpd1, Sorbs1, Sparc, Spp2, Srsf5, Stat3, Stmp1, SULT1C1, Sult1e1, Swi5, Sypl1, Tdrd7, Tfrc,
Tmed10, Tmem183a, Tmem38b, Tpt1, Tram1, Tspan12, Ube2b, Ugdh, Ugp2, Ugt2b15, Upb1, Uso1, Usp18, Usp38, Vtn, Washc2c, Wbp1l, Xylb, Ybx3, Yme1l1, Zeb1, Zfand6, Zfp110, Zfp354a, Zfp36l1

Down-regulated or lower (325):
Abi1, Acaa2, Acadvl, Acly, Acsl3, Acss2, Acy1, Adh1c, Adora3, Adprs, Adtrp, Auh, Agpat2, Akr1a1, Akr1c14, Akr1d1, Alb, Aldh3a2, Anapc11, Apoa1, Apoc1, Apoe, Arhgef19, Asic3, Atp5f1d,
Atp5mc1, Atp5mc3, Atp5mf, Atp5pb, Atp5po, Atp6v0b, Baat, Banf1, Bkgd, Bmal1, Bola1, Bola3, Bsg, C18h18orf32, C1qbp, C1qc, Capn15, Carhsp1, Cavin3, Ccl6, Cd14, Cd302, Chchd3, Clpx, Cmbl,
Comt, Cope, Cops9, Copz1, Cox7b, Cpb2, Creld1, Creld2, Csrp1, Ctdsp1, Cth, Ctsd, Cuta, Cxcl12, Cyb5a, Cyp2c22, Cyp2c6, Cyp3a23-3a1, Cyp7a1, Dapk1, Dcxr, Ddc, Decr1, Dnajc15, Dnajc3,
Dus1l, Ebp, Ebpl, Echdc1, Eci3, Eef1b2, Emc10, Esd, Etfb, Exosc4, Fabp1, Fads1, Fah, Fasn, Fbxw5, Fetub, Fkbp11, Ftcd, Fth1, Furin, G0s2, G6pc1, Gadd45gip1, Gamt, Gclc,
Gda, Ghdc, Glod5, Glyatl2, Gnmt, Gnpnat1, Grhpr, Grpel1, Gsta3, Guk1, Haao, Hacd2, Hadh, Hadhb, Hebp1, Hoga1, Hrg, Hsd17b10, Hspa5, Hspa8, Hspb8, Hspe1, Iah1, Inhbe, Insig2,
Itm2c, Itpa, Kcna2, Kdelr2, Kgd4, Khk, Pnp, Lactb2, Lamtor1, Lamtor2, Ldha, Ldhal1, Lias, Lman1, Manf, Mbl1, Mdh2, Me1, Med1, Mgst1, Mogs, Mpp1, Mrpl15, Mrpl16, Mrpl18,
Mrpl28, Mrpl32, Mrpl42, Mrpl9, Mrps12, Mrps24, Mrps33, Mrps35, Mrps5, Mrps7, Msmo1, Msrb1, Mtch2, Mvk, Mxd4, Myh9, Naxd, Naxe, Ncln, Ndufa3, Ndufa5, Ndufaf8, Ndufb10, Ndufb11, Ndufb7,
Ndufb8, Ndufs2, Ndufs7, Nfe2l2, Nit1, Nit2, Nlgn2, Nme2, Nme3, Npc2, Nptxr, Nr1h3, Nrep, Nsun2, Nubp1, Oaf, Osgin1, Pabir1, Parp16, Pccb, Pdia4, Pecr, Pemt, Perp, Pfdn1,
Pfdn5, Pgap6, Pgk1, Pgls, Phb2, Phlda3, Pkdcc, Pklr, Plin3, Pmvk, Pnrc1, Pop5, Popdc2, Ppa1, Ppp1r3c, Ppp4r3a, Prdx2, Prdx4, Prelid1, Prodh1, Prodh2, Prph, Psma1, Psma4, Psma5,
Psma6, Psmb3, Psmc2, Psmd4, Psme1, Psmg1, Pttg1ip, Rab17, Rab5if, Ran, Rarres2, Rb1, Rbp1, Rcbtb2, Retsat, Rexo2, RGD1561181, RGD1565157, Rnaset2, Rnf10, Rnf5, Rnls, Rpl10a, Rpl12, Rpl21,
Rpl32, Rpl35a, Rps10, Rps15, Rps17, Rps19, Rps20, Rps3a, Rps6, S100a16, Samm50, Sars1, Sccpdh, Scn4a, Sdf2l1, Sdf4, Sdhb, Selenbp1, Selenop, Sephs2, Serf2, Serp1, Shmt2, Sirt5, Slc19a2,
Slc22a7, Slc25a30, Smim14, Snrnp25, Snx3, Sod1, Srd5a1, Ssna1, Ssr2, St3gal6, Stac3, Stard10, Stt3b, Sub1, Suclg1, Sult2a1, Tacr1, Tbca, Timm10, Timm23, Timm8a1, Tmed2, Tmed7, Tmem14c, Tmem176a,
Tmem205, Tmem254, Tmem256, Tmem50a, Tmem53, Tmem97, Tnfrsf9, Tprg1l, Tsc22d1, Tst, Tuba1b, Tubb4b, Txn1, Txndc15, Uqcc2, Uqcrh, Urah, Use1, Vegfa, Vkorc1, Vps29, Vps51, Wbp2, Yipf1, Znrf1
